Set: FLT1 knockdown 96h HA1E
Species: Homo sapiens
Database: Enrichr library L1000 Kinase and GPCR Perturbations
Set type: genes differentially expressed after knockdown, knockout, mutation or overexpression of the named gene
Resource: https://clue.io/

Up-regulated or higher (300):
PDE4D, DNAJC16, NPFFR1, CTLA4, PKDREJ, VAV2, IFNA21, TXNL4A, CELF3, EEA1, ZMAT5, OR3A3, UBE2D1, BAIAP3, USP29, KLHL28, CCN1, KPNA6, MPZ, EMC1, FCF1, MTNR1B, ATXN3, FXYD7, ZNF287,
PTPRU, TFIP11, PI4K2A, LOC100134713, EEF1G, CCDC28A, OR2S2, DNAH3, HSPBAP1, CIITA, DCAF4, VEZT, RPL30, PRODH2, SOAT2, RERGL, DNAJC8, UBFD1, CNTLN, CDK20, KIR3DX1, CEP192, UBXN1, BEST1, HLA-DRB4,
IRS4, TAF9B, NAB1, ZNF813, TAS2R14, EPHA5, N4BP2L1, HTR1A, CLIC4, CCDC87, ATF7IP, NR6A1, C2CD3, XRCC6, HK1, MTRF1L, BMP3, ACHE, MARCHF5, AKIRIN2-AS1, MNT, TTC21B, ATG7, MST1L, SOX5,
CFAP70, KIAA1654, ZNF473, ZNRD2, ZBED4, KLHL20, APOE, EVI5, LILRA1, ALDOAP2, TMEM8B, TARS2, ULBP1, MPP2, GON4L, PSG7, GJB5, OSBPL10, SCN9A, URB1, RALGPS1, TBC1D22A, FAM20B, CRTAC1, KCNJ14,
MRE11, SH2D3C, RPL5, RECK, RPS28, STX12, ESS2, CLOCK, SLC34A1, ENTREP2, METRN, SCRN1, NEU3, SPTBN4, HOXC5, TTLL5, PSG4, FETUB, LOC284244, ZNF771, STEAP1, TRIP11, TPT1, PSG11, ZFP30,
NKX2-5, RPS29, N4BP2L2-IT2, HERC4, CRB1, TXNRD3, ASCL3, KIR2DL1, KCNC2, FSTL4, MT4, ABHD18, ZNF778, PRDM16, DRD2, MRPS11, FAM86C1P, WDR83OS, LARP7, RLBP1, HS3ST3A1, MICOS10P1, TM2D1, PRRG1, HECW1,
RDH8, ENTPD7, SDHAP1, FLJ20712, TRAPPC6A, SNAPC2, LOC647070, RHO, TMEM51, FFAR3, CCN2, LOC100131510, GNL3L, LCMT2, SLC4A5, BAZ2A, TMEM187, PFN1, MMP27, GAA, PRAMEF12, IBA57, AKT3, RND3, VWA7,
GPR4, SHOX, DRICH1, SLC13A4, FBXW10B, GSTCD, H2BC13, RNF41, GDAP2, TMEM212, B3GAT1, RPL10, PIK3R2, C9ORF38, FBXW4P1, IDE, WNT2B, CNNM1, ERP44, PPARG, TECTA, DEFB126, ZHX3, LIPA, FAM66D,
LAPTM4A, ZNF154, LOC730227, DIS3, BIN3-IT1, CORO2B, ATG10, APH1A, FLJ11292, MXD4, CTF1, PRDM13, OCRL, QSER1, OR1E1, AP3B2, GRIK2, SLC35G2, F11, NTSR2, EPM2A, AVPR1B, ABHD11, IKZF5, GPR6,
TAPT1, P2RX2, ARL4D, PAQR3, RPS10, MED14, PVR, PDCD6, COL4A3, ETFDH, LOXL2, IFNA7, REPS1, THOC5, AOC2, UBE2I, MATN1, ANGEL1, ACKR5, LRRC40, ADGRE1, GPR45, ROS1, EFR3B, HIPK3,
SRSF11, ADCY9, ATG5, AGRP, ATG2B, PNLIPRP1, PKN2, RAB4B, NLRP1, KPNA1, PRG4, EML3, GPX5, ELP6, OR7E24, CNR2, FOXD2, YWHAH-AS1, OTOF, MCMBP, MAPK11, ZNF205-AS1, CRYGA, HIF3A, PIK3C3,
WDR48, GARS1, RNF185, LIFR, TAGLN, LOC100127972, EGR4, TGFB1, MON1B, SLC66A3, SREK1IP1, RNF7, KCNA2, LYZL6, BRS3, VENTX, NGLY1, SND1, PXDN, PIK3C2A, RPA4, GP6, SEC22A, ISG20L2, KLHL29

Down-regulated or lower (300):
ABCB11, ACADS, ACVR1B, ADAM20, ADAM8, ADAMTSL2, ADCY1, AFDN, AGAP2, ALOX12B, ALX3, AMBN, AMELY, ANGEL2, ANKMY1, ANP32CP, ASMT, ATP2B3, ATP7B, ATXN7L1, AVPR2, AZGP1P1, BARX2, BFSP2, BRF1,
BTF3, C5AR2, C6orf15, CABP2, CACNA1I, CACNA1S, CACNB1, CAMK4, CAPN10, CCAR2, CCDC15, CCDC57, CCDC82, CCL24, CCNB1, CEMP1, CENPO, CEP164, CEP97, CHRD, CHRDL1, CHRNB3, CIDEA, CIZ1, CLCN1,
CLDN9, CLTA, CNGB3, COLQ, COQ3, CPAP, CRACDL, CRHR1, CRX, CRYBB2, CSF2RA, CST8, CT62, CYREN, DCAF15, DDX28, DGKE, DHX35, DIAPH2-AS1, DKFZP434A062, DLD, DNAH17, DNAJA3, DOCK9, DRD3,
DRD4, DTX2P1-UPK3BP1-PMS2P11, DUS2, DUS4L, DUX4L8, DYRK1A, EFCAB6, EFCC1, ENTPD2, EPS15L1, ESR1, ESRRB, ETV3, FGF8, FIRRM, FMNL1, FNDC8, FOXL1, FOXN1, FOXN2, FUT7, FZR1, GLP1R, GLRA1, GPR85,
GRIK1, GRIN2D, GRK2, GRM1, GRM7, GRTP1, GTF2A1, GTF3C4, H1-1, H2AX, H2BC11, HCRTR1, HS6ST1, HTR1E, HTR5A, HTR7P1, HUNK, IGH, IGHG1, IKBKB, IKZF4, INTS1, JAK3, JMJD7, JPT2,
KAT8, KCMF1, KCNF1, KCNQ4, KCNV2, KIFC1, KRT19P2, KRT3, KRT37, KRT75, LFNG, LHX5, LIMK1, LINC00837, LOC400084, LOC646934, LPCAT3, LRIT1, LRRC75B, LTB4R, LZTS1, MAL, MAPKAPK5, MAU2, MBL1P,
MED16, MED25, METTL18, MGAT3, MKRN3, MKRN7P, MKS1, MLANA, MMS19, MRPS18C, MTNAP1, MTSS2, MTX2, MYEF2, NECTIN1, NGDN, NHERF2, NKAIN1, NRF1, NTN3, NXF2, OBP2A, OCM2, OGFOD2, OPRL1,
OR3A2, OR7C1, OR7E19P, OSGIN2, OTUD7B, PAQR4, PCDHB13, PCDHB3, PCDHGB6, PDE6A, PDHX, PDX1, PFDN1, PHF3, PHF8, PIAS2, PIGO, PKP3, PLA2G2E, PLAAT2, PLK4, PPARA, PPY2P, PRKCG, PSORS1C1,
PTPN6, RANBP10, RBBP9, RBMY2FP, RCAN3, RCC1L, RCE1, RECQL5, RERE, RIMS2, RIT2, RNF40, RNF8, RNPEPL1, RPL7, RTF1, RUNX2, SACK1E, SART3, SCN5A, SEC14L3, SEC14L4, SGCA, SGK2, SHB,
SHH, SIX5, SLC25A42, SLC26A1, SLC30A5, SLC52A1, SLC5A2, SLC6A11, SLC6A6, SLC8B1, SMAD6, SMG7-AS1, SMIM2, SNAPC3, SNTG2, SOX30, SPATA31C2, SRCAP, SRF, SSTR1, SSTR5, STMN3, STUB1, SURF2, SUZ12,
SYT5, TAFAZZIN, TBX1, TBX10, TBX6, TCL6, TEAD3, TEDAR, TGFBI, TIMM8A, TINF2, TJAP1, TLE6, TMEM209, TNK2, TNP2, TONSL, TOP3B, TRA2B, TRAPPC12, TRBV10-2, TRD, TRGV5, TRIM17, TRIM31,
TRIM46, TRPC7, TUT1, UBE3A, USP39, VAC14, VCPIP1, VIPR2, VSX1, WWP2, XRCC3, ZBP1, ZBTB7C, ZNF135, ZNF142, ZNF174, ZNF185, ZNF197, ZNF24, ZNF384, ZNF484, ZNF613, ZNF639, ZSCAN12, ZSCAN2
